Organism: Homo sapiens
Source: CM4AI KOLF21J CRISPRi Gene Perturbation Atlas, Harmonizome

Up-regulated genes (197):
NNMT, WFDC10B, SLC6A1, VWA3B, FMR1NB, OR11H4, ANLN, TEX52, BTNL9, MYOCOS, C1QTNF8, PPIL3, TMEM47, F7, SPDYE8, PGA5, HHATL, NCCRP1, GCM2, ZIC4, GPR142, TMEM71, PRSS41, DLX3, GJB1,
TDRD10, S100B, IL21R, SPRN, OOSP1, LIPC, CLDN14, AQP1, SPON2, TMEM275, RFX6, OIT3, CFAP47, KCNA1, ACTA2, CER1, GREM2, GET3, LRRC70, FRK, HIGD1C, OR8A1, TSPAN1, ITGAM, ZSCAN20,
LRRC32, TMPRSS13, SSX1, GRP, ARFGEF1, STK31, PRXL2A, RS1, MPIG6B, IL1R2, DIRAS2, PCDH12, MARCOL, MGMT, EPX, CTXND1, H3C13, OR51M1, LYLDT1, LHFPL3, PSTPIP1, MRPL21, IGSF22, PROSER2, ZNF362,
GPR50, CD53, SSTR3, MRGPRX3, PARP4, FOXC1, FOXD1, NLRP6, ANGPTL8, CROCC2, OR6M1, TRIM55, TUBAL3, LITAF, FOXN4, CCN5, CACNA1F, TNR, FRAT1, IGFL3, ROPN1, TUBA3D, LYL1, SOAT2, ALG10B,
KCNV1, OR6J1, DMRT3, PTH1R, SLC25A34, STARD9, ADAT3, PITPNM3, ZNF561, SLC30A2, CBLN3, C1QTNF9B, MPL, PTMS, MAJIN, OTP, SNCAIP, TBPL2, GPR75, NHLRC4, B3GNT7, MFAP5, F2, MFAP4, SSMEM1,
PMP2, KHDC3L, TTC22, MNX1, TH, DDN, IFITM3, FOXL1, USP37, EPPK1, VXN, OR4M2, CELF6, DOK2, SLC25A31, PRSS21, TMEM212, IFNE, ART4, FAM90A26, FOXA2, LY6L, HTD2, ZNF492, PRDM5,
DNASE2B, MAGEA10, TTLL8, EIF2S3B, CCDC178, AGBL3, SPAM1, ANGPTL6, PRRT1B, ZSCAN4, ZNF616, ZNF808, CD22, RGS21, HLA-DMB, ACTA1, TTC9B, TREML1, SPDYE9, RNASE2, PTGER2, EBF2, PCDHB9, CPN2, MS4A6E,
ZNF667, HHEX, SLC26A1, CELA2A, TIGIT, CELF3, NDST4, RPS20, TSHZ1, DPCD, PNMA6F, STRA6, SPMIP9, OST4, RNF8, RMC1, COX6A2, CRYGN, ZMYND10, MT1X, SMCO1, BCO1

Silenced gene: MUL1
